# Retinitis pigmentosa mutated expression genes, PMC6801968 (Table1)

Organism: Homo sapiens
Source: Enrichr library Table Mining of CRISPR Studies
Set type: hits from tables of published CRISPR screens

Genes (87):
ABCA4, ADGRA3, ADIPOR1, AGBL5, AHR, ARHGEF18, ARL2BP, ARL3, ARL6, BBS1, BBS2, BEST1, CA4, CERKL, CFAP418, CLCC1, CLRN1, CNGA1, CNGB1, CRB1, CRX, CYP4V2, DHDDS, DHX38, EMC1,
EYS, FAM161A, FSCN2, GUCA1B, HGSNAT, HK1, IDH3B, IFT140, IFT172, IMPDH1, IMPG1, IMPG2, KIAA1549, KIZ, KLHL7, LRAT, MAK, MERTK, MVK, NEK2, NEUROD1, NR2E3, NRL, OFD1, PCARE,
PDE6A, PDE6B, PDE6G, POMGNT1, PRCD, PROM1, PRPF3, PRPF31, PRPF4, PRPF6, PRPF8, PRPH2, RBP3, RDH12, REEP6, RGR, RLBP1, ROM1, RP1, RP1L1, RP2, RP9, RPE65, RPGR, SAMD11,
SEMA4A, SLC7A14, SNRNP200, SPATA7, SPP2, TOPORS, TRNT1, TTC8, TULP1, USH2A, ZNF408, ZNF513

Study: PMC6801968
